Gene list: LJP006 BT20 24H-QL-X-138-0.37
Species: Homo sapiens
Database: Enrichr library LINCS L1000 Chem Pert
Set type: genes differentially expressed after treatment with a drug or compound
Resource: https://clue.io/

Up-regulated or higher (35):
PLCB1, SELENOP, SORBS2, TSC22D3, DDX3Y, RABAC1, CPM, ENPP2, GCLC, GSN, CA11, HMOX1, SIK1, GRIA2, NEU1, CDK19, APOD, YPEL5, TCF4, GLUL, MX1, NEFL, SH3BGRL, KRAS, CRIM1,
SERPINI1, RTN2, CCNG2, EPAS1, UCHL1, RPS4Y1, TGM2, CCDC28A, FRZB, BEX1

Down-regulated or lower (36):
- FBP1 (fructose-bisphosphatase 1)
- HSPA8 (heat shock protein family A (Hsp70) member 8)
- S100A2 (S100 calcium binding protein A2)
- RIOX2 (ribosomal oxygenase 2)
- AEBP1 (AE binding protein 1)
- CA2 (carbonic anhydrase 2)
- G0S2 (G0/G1 switch 2)
- S100A7 (S100 calcium binding protein A7)
- IFRD2 (interferon related developmental regulator 2)
- RRM2 (ribonucleotide reductase regulatory subunit M2)
- AK4 (adenylate kinase 4)
- LAPTM4B (lysosomal protein transmembrane 4 beta)
- LRP8 (LDL receptor related protein 8)
- GSTM3 (glutathione S-transferase mu 3)
- MATN2 (matrilin 2)
- ASCL1 (achaete-scute family bHLH transcription factor 1)
- TEAD4 (TEA domain transcription factor 4)
- YWHAE (tyrosine 3-monooxygenase/tryptophan 5-monooxygenase activation protein epsilon)
- HLA-DQA1 (major histocompatibility complex, class II, DQ alpha 1)
- JUN (Jun proto-oncogene, AP-1 transcription factor subunit)
- IGFBP5 (insulin like growth factor binding protein 5)
- TFRC (transferrin receptor)
- MTCH2 (mitochondrial carrier 2)
- TFDP1 (transcription factor Dp-1)
- ANXA3 (annexin A3)
- MMP12 (matrix metallopeptidase 12)
- FOSL1 (FOS like 1, AP-1 transcription factor subunit)
- CXCL8 (C-X-C motif chemokine ligand 8)
- SRM (spermidine synthase)
- SLC43A3 (solute carrier family 43 member 3)
- PI3 (peptidase inhibitor 3)
- MYBL2 (MYB proto-oncogene like 2)
- PFKP (phosphofructokinase, platelet)
- SRPX (sushi repeat containing protein X-linked)
- MICAL2 (microtubule associated monooxygenase, calponin and LIM domain containing 2)
- CYCS (cytochrome c, somatic)
